Gene list: FOXD4L3
Species: Homo sapiens
Database: Harmonizome dataset LINCS L1000 CMAP CRISPR Knockout Consensus Signatures
Description: forkhead box D4 like 3 (NCBI Entrez Gene Database, 286380)
Link: https://ncbi.nlm.nih.gov/gene/286380
Set type: gene perturbation
Association: gene-gene associations by differential expression of gene A following perturbation of gene B
Measurement: gene expression by L1000 assay

Increased expression (250):
CA2, NDRG1, JAG1, TNFSF10, IFI27, ITGA3, ECM1, CDKN1A, SAMD4A, RPS4Y1, MAF, MMP9, GRN, AKR1B10, FLNA, PRAME, PCNA, RNF128, AHNAK2, HOPX, CTSW, FILIP1L, NPIPB3, PLTP, SERPINB5,
IFI6, CNTN1, ITGB4, MXRA7, TUBB2A, PTK2, GRB7, OPTN, CEACAM1, MYRF, CYTL1, GPX2, RPS27L, CAMK2N1, MTMR11, S100A10, MVP, RUNX1, PLAT, CREG1, DNAJA3, ZMAT3, SELENOP, CLEC2B, MBOAT7,
SIRPA, RELB, RNASE3, TNFRSF10B, PLD3, COG7, FOXO1, SAT1, S100P, PTHLH, TPP1, PHLDA3, CCL5, RNF167, IRF7, SLC6A8, MARCHF3, SPINK1, TMEM100, BLTP2, MLLT11, GCH1, STAB1, SULT1C2, JUP,
LXN, ARAP2, CTSA, DHRS7, ZYX, BLVRB, TGFB1, GUCY2C, LGALS3BP, FN1, STX3, AMIGO2, LGALS4, CLTB, GABARAPL1, AZGP1, VAMP8, SST, CSTA, GPNMB, ABCG1, CST3, TCN1, HOMER3, KRT17,
ISG20, MATN2, CCND2, INAVA, LAMB1, ITGAM, KLK10, C1QA, REXO2, GCNT3, CTSG, NRCAM, MT1X, SLC18A1, LGALS3, MAP1LC3B, IL1RN, SPINK2, GADD45A, MIR22HG, ACTN1, C1S, GBP2, HLA-DRB1, CLU,
RABEP2, C7, FBN2, MICALL1, BAMBI, TRIM29, ATP6V1D, BCL3, DUSP5, DKK3, MRC2, ZNF185, RRBP1, CADM1, DDIT3, DSG2, TUFT1, TRIM22, KCNK1, PFKFB3, SNRPD2, CFD, PYGB, ABCA1, TGFA,
TENT5A, CYP17A1, HEXB, PLA2G2A, TNFSF4, PHLDA2, IGFBP2, MT1G, PTPRZ1, MT1H, CPE, HBEGF, SCAND1, RNF19B, TIMP1, SCPEP1, GNS, F2RL1, SCRG1, MEG3, PTPRE, KRT6A, IL32, IFIT3, JUNB,
DRAM1, GSDME, NUPR1, SDC3, SPON2, HECA, COCH, MAPKAPK2, WARS1, CD53, CD44, MT1F, MT2A, CGA, CD55, CTSB, WWTR1, TBX3, EPPK1, RNASE2, GZMA, LSM7, GJA1, GM2A, SERPINB8,
ELOB, MT1HL1, RHBDF1, OSTM1, FADS3, RWDD1, APOL1, COPG1, VNN1, TIGAR, NUDT4, GPR137B, FDXR, CXCR4, C1QB, SLC12A2, TM4SF4, DNAJB2, SUPV3L1, S100B, DNAJB9, CTSL, HIP1R, ACKR3, ABLIM1,
MAMLD1, NT5DC2, SLC2A5, BST2, MAFF, OSBPL2, HMOX2, KRT23, CYP3A5, UQCR11, CXCL8, ETV5, MFGE8, CALB1, FSTL3, CAST, EPS8L2, JMJD6, OSBPL10, POLDIP2, PRSS21, F13A1, LYZ, GPRC5B, S100A8

Decreased expression (250):
OXA1L, ZBTB18, CTSZ, CHEK1, PRPF4, TMPRSS4, STEAP1, SMC2, SPC25, RPA3, RMI1, RAD23B, TMEM38B, CCNA2, PIP, NEK2, SPA17, MNS1, APOBEC3B, WFDC2, PBK, TBC1D31, BUB1, SRD5A1, MSH2,
HAS2, OBI1, ITGBL1, CDC20, OIP5, ATAD2, KIF18A, DLGAP5, POLE2, KIF23, PRR16, TTK, SLC1A1, ANP32B, SCGB2A1, HAT1, CCNE2, ZSCAN18, COL1A2, ADK, PPP6C, TRIP13, KYNU, MAD2L1, SKP2,
CD1E, AK1, HMGB2, SCGB1D2, GSTA4, DEPDC1, CRIP1, ASPM, TAF9B, MAP2K6, KIF15, MB, TIPIN, E2F8, IPO5, DSCC1, NDC80, EML4, SORBS2, RFC3, GGCT, SNX7, ACTA1, HMGB1, ALDH2,
NCBP1, ZNF423, SELENBP1, LTF, KIF11, EMP2, POLE3, COL6A3, DNA2, NREP, MDFIC, CEP170, MCM5, DPYD, MCM10, YME1L1, PSPH, DDAH1, BORA, KLHL23, BAG2, PARPBP, MLF1, ANKS1B, RECQL,
PTER, TTN, ABCC4, TMA16, OLFM1, NUDT21, TXN, ZWILCH, CRABP1, CYB5A, LDB2, FKTN, KIF14, FBXO5, PRIM1, RACGAP1, BARD1, CEP55, LMNB1, PCOLCE, THY1, RNF41, USP1, VRK2, CYP1B1,
NVL, TNFAIP6, FOLR1, HADHA, RAD51AP1, YEATS4, FOXE1, ARHGAP11A, NUCKS1, PCBP1, DPY19L2P2, CACNA2D2, IGFBP1, SOX11, ABITRAM, NETO2, SUMO3, HSDL2, TSEN2, VDAC1, DBF4, CDC6, LGR5, FIRRM, SOCS5,
MTRR, PIBF1, RBL1, DPYSL2, IMPA2, EIF2AK2, NEIL3, RTN3, CKAP2, SPIN1, PLK4, GEMIN2, BRD3, LIMCH1, MYBPC1, PREPL, APOLD1, KIF20A, PAPSS1, PHF1, GGH, C9orf40, YWHAH, WDHD1, GNAQ,
KIF4A, KCNS3, PLCB4, HMMR, PDZRN3, ATP8A1, FBXW2, PMS1, HAUS4, MRPL36, RAD54B, RPAP3, MRE11, H1-0, EXOSC8, ZNF22, S100A7, FAM120A, CDC42EP3, PER2, LEPR, PTPN3, HAUS6, CADPS2, DMAC2L,
THAP9-AS1, CRISP3, CLPX, EREG, AXL, FOXM1, SRSF1, PSAT1, LTA4H, PRIM2, HNRNPD, SMYD2, ANP32E, PRC1, MANEA, CMAS, UBE2E3, SAXO6, PTP4A2, SET, ECPAS, CD200, CCP110, SRBD1, IL7R,
NDC1, CLGN, PDSS1, TMEM14B, ACADM, HNRNPDL, MTA1, RPIA, HDGF, SHCBP1, MARCHF7, FTO, COL4A3, TMT1A, HOXC10, ZFAND5, ERCC6L, SMC5, PSRC1, EHF, NCAPG, PSIP1, EXO1, GPALPP1, SKA1
